Organism: Homo sapiens
Source: Harmonizome dataset CM4AI KOLF21J CRISPRi Gene Perturbation Atlas
Set type: gene perturbation
Association: gene-gene perturbation associations by differential expression of gene A following perturbation of gene B
Measurement: gene expression by RNA-seq

Increased expression (189):
PLA1A, PLN, TCAF2, ST18, SFRP4, AGBL1, TMEM235, SPATA22, WFDC9, LRRC71, LMOD3, GH2, DEFB134, LCN12, SLC7A4, MORN5, MAGEA4, PLEKHG7, CD28, FAM216B, HLX, OR14A2, NT5C1A, ADRB2, SERPINA11,
OR4F17, SPINK6, HORMAD2, MBLAC2, PEAR1, CELA3A, CELA2A, SSTR1, GJA10, CCL5, OR6J1, KIAA1755, ABCA4, MYO16, TRPC5OS, ATOH1, MYL4, CRYGB, FOXR1, TNS4, B3GALT2, TRIM77, GPR22, SHCBP1L, ASB10,
DMRTC1B, VEGFA, FGD2, ASB15, IFIT1B, SPRR2A, SRGN, KRT81, MCHR1, ATP5F1D, TENT4B, DERPC, PLAAT4, CBLIF, DYNLT4, LHFPL7, NPY4R2, C1orf232, NHERF4, PRR20G, OR56B2, ARMCX5-GPRASP2, OR13H1, MYBPHL, SLC6A19,
MS4A6E, TBX20, OR2A7, CLDN2, NXPE4, LIX1, CD79A, TFEC, PRR18, EXOC3L1, CNTFR, BARX2, PCK1, CLEC17A, ST3GAL1, COXFA4L3, RNASE6, WNT7B, NRIP1, P2RX2, TBPL2, GJC2, SLC36A3, PLA2G4C, TSPAN32,
C8orf89, PDCD1, TOPAZ1, WDFY4, SLC6A13, EXOSC4, SUN3, TEKT4, RGS13, NUPR1, PCDHGA2, CLEC4G, BECN2, EVPLL, NIPAL4, F2RL2, PRM1, MFHAS1, CYSLTR1, VWA3A, HHLA2, UBQLNL, ARNT2, POU3F3, SP100,
AMER3, AGAP2, ACOT13, GPR62, CEACAM20, CA5A, DND1, ZNF648, NEUROD4, LHX5, HPGDS, GALP, PODN, PRSS22, MMP10, ADAM29, SCNN1B, GH1, SAMD7, GLT6D1, PTPN20, WFDC10A, ITGB6, DRC7, TG,
FOLR3, TMEM45B, ECD, SVIP, GET3, NDC80, POLG2, ISLR2, MRPL46, NEURL2, MGLL, ANKRD33, HTR1B, ATRN, GNAQ, CNOT12, ANKRD16, LDHA, RBM17, EFTUD2, ACTN3, NDUFAF3, LRRC2, RASSF1, CDR2L,
POLE4, KCNJ14, NFAT5, ZIM3, SLC35E4, MED9, SEMA6D, HSD17B10, TLCD3B, CGN, SIRAL2, SLC43A3, AGTRAP, VPS37C

Decreased expression (118):
LDLRAD2, S100A2, IGFBP3, MUC20, MYO1H, TCEANC, PRSS53, PANO1, STAT6, WNK4, SPINT4, SSPN, NTRK2, TMEM215, TMEM132D, EIF3CL, SYNRG, KIAA0825, GALNT15, LCP2, SRM, CAMK1G, PTH2, ARHGAP30, CEP295NL,
SLC30A8, CYTIP, CD1D, PDE3A, POSTN, TMEM217, ATP8B1, SYCP2L, CDH6, INHBA, GYS2, LEP, TNFRSF10B, LSM14A, C16orf78, CCNA1, PCDHGC5, MAGI2, TTC9B, KCNK13, ESPNL, PELI2, STAT3, RRM1, LHX8,
TMOD1, NAT1, STRC, HIVEP3, USP32, ARMCX6, KLRF1, CNMD, KEL, DHPS, CCDC57, RUNX1T1, RFWD3, CLDN22, SHOX2, DAPK2, BTNL8, PLA2G2C, HEPHL1, NPIPA6, PRDM7, SACM1L, ZNF789, TUG1, DPF1,
TSEN15, INTS4, WRAP53, SIK1, DDX50, ATP5F1E, ATP6V1A, APP-DT, GCNT2, MRTFA, PKNOX2, R3HDM1, TMEM178A, MED31, ESYT3, IZUMO2, HS3ST4, ITPR2, IL4I1, MCF2L2, IL11RA, ZNF274, MAGI3, HUS1, ZDHHC11,
PDXP, CDC5L, DISP2, MCM5, ID4, HSD17B1, MISP3, SF3B2, EED, MED27, KYNU, ASPG, ITGA9, RB1CC1, NETO1, RPP25L, DLGAP3, MEGF10

Gene list: AP5B1
adaptor-related protein complex 5, beta 1 subunit.  (NCBI Entrez Gene Database, 91056)
